Organism: Homo sapiens
Source: Enrichr library LINCS L1000 Chem Pert
Set type: genes differentially expressed after treatment with a drug or compound
Resource: https://clue.io/

Up-regulated or higher (173):
ATG9A, CBLL1, MNAT1, YJU2, C1orf159, ARIH1, ST3GAL6, REEP5, AP2S1, CAPZA2, MAPRE3, CTBP1, APEH, BAP1, ATOX1, HTR5A, ARHGAP28, HNF4G, SMNDC1, UBE2C, EIF4E, RARB, REG1CP, POU5F1P4, C1QB,
RITA1, CCDC25, MPC2, FBLN1, SYK, AKR1B1, CREB3L1, ABCC2, ITGB3, THAP11, HSPH1, HEMK1, XYLB, C5, VAV3, ELAVL1, RFX5, EBAG9, BATF, DCUN1D4, STIMATE, KIF5C, ENC1, MTERF3, P4HA2,
APBA1, GPR22, COL10A1, KIAA0753, CNMD, ADH5, ELAC2, CACNG4, COPZ2, CCDC59, ASXL2, ARID4B, CNPY2, KIRREL1, ASRGL1, HEBP1, CDC40, ZNF586, LAP3, TCERG1, ARHGEF15, ELOVL5, BTF3P11, HLTF, CCL25,
SQOR, CDH3, ARL4A, CD40, ALDH1A3, APOE, TAF4, SZRD1, LST1, ACTG1, CYLD, MAN2B1, DICER1, CCR9, DCAF11, AHNAK, HOMER2, EP300, UBQLN2, ERG, NOSIP, C6orf62, DDX18, STXBP1, IGHM,
AP1M2, HADHA, PTK2B, IKBKB, BSPRY, RBMX, AZGP1P1, PHGDH, DCAF6, AK2, FBXL12, CACNG5, TCF12, OAT, CYP51A1, ARHGEF3, UTP25, ADCY2, PNLIPRP2, STX1A, CLCC1, HDGFL3, NOTCH1, KBTBD2, C11orf71,
CEP83, CTF1, AQP1, RHOV, EZH2, CDC45, MELK, HSD17B11, CCDC106, FOXC2, ERLIN1, NOL3, NREP, BCLAF1, HSP90B1, KNL1, HLF, ARHGEF10, DSG2, DNAI2, CDHR1, DDX28, AASS, ARPC2, CCND1,
FAM149B1, FN1, ATP6V1E1, ABR, C1QA, CCDC86, CCHCR1, GABRB3, ELAVL2, GBE1, NR2F6, ABHD2, AURKA, NUP214, JPT2, TGFB2, ATP1A1, PMPCA, ESR1, SYNGR3, ATP11A, PRCP, PMAIP1

Down-regulated or lower (83):
- ABCC8 (ATP binding cassette subfamily C member 8)
- ADCK2 (aarF domain containing kinase 2)
- ADCY9 (adenylate cyclase 9)
- AKTIP (AKT interacting protein)
- ALDH7A1 (aldehyde dehydrogenase 7 family member A1)
- ALOX5AP (arachidonate 5-lipoxygenase activating protein)
- ANAPC5 (anaphase promoting complex subunit 5)
- AOX1 (aldehyde oxidase 1)
- API5 (apoptosis inhibitor 5)
- APIP (APAF1 interacting protein)
- ARL1 (ARF like GTPase 1)
- ASB1 (ankyrin repeat and SOCS box containing 1)
- ATP2B2 (ATPase plasma membrane Ca2+ transporting 2)
- AZI2 (5-azacytidine induced 2)
- BAD (BCL2 associated agonist of cell death)
- BAHCC1 (BAH domain and coiled-coil containing 1)
- BBIP1 (BBSome interacting protein 1)
- BCAR3 (BCAR3 adaptor protein, NSP family member)
- BCAT1 (branched chain amino acid transaminase 1)
- BECN1 (beclin 1)
- BLOC1S1 (biogenesis of lysosomal organelles complex 1 subunit 1)
- C2CD2 (C2 calcium dependent domain containing 2)
- CACNA1I (calcium voltage-gated channel subunit alpha1 I)
- CARMIL1 (capping protein regulator and myosin 1 linker 1)
- CCL5 (C-C motif chemokine ligand 5)
- CD164 (CD164 molecule)
- CD24 (CD24 molecule)
- CDC16 (cell division cycle 16)
- CDK16 (cyclin dependent kinase 16)
- CES3 (carboxylesterase 3)
- CLN3 (CLN3 lysosomal/endosomal transmembrane protein, battenin)
- CMPK1 (cytidine/uridine monophosphate kinase 1)
- CNIH1 (cornichon family member 1)
- COPB2 (coat protein complex I subunit beta 2)
- COPS7B (COP9 signalosome subunit 7B)
- COPS8 (COP9 signalosome subunit 8)
- CPNE3 (copine 3)
- CRB1 (crumbs cell polarity complex component 1)
- CROCCP3 (CROCC pseudogene 3)
- DEGS1 (delta 4-desaturase, sphingolipid 1)
- DKFZP434A062 (uncharacterized LOC26102)
- DNAJB1 (DnaJ heat shock protein family (Hsp40) member B1)
- DNPH1 (2'-deoxynucleoside 5'-phosphate N-hydrolase 1)
- DPY19L2P2 (DPY19L2 pseudogene 2)
- DUSP3 (dual specificity phosphatase 3)
- EBP (EBP cholestenol delta-isomerase)
- EGFR (epidermal growth factor receptor)
- ENOPH1 (enolase-phosphatase 1)
- FAF1 (Fas associated factor 1)
- FKBP4 (FKBP prolyl isomerase 4)
- GNB1 (G protein subunit beta 1)
- GRK3 (G protein-coupled receptor kinase 3)
- GUCA2B (guanylate cyclase activator 2B)
- HESX1 (HESX homeobox 1)
- HFE (homeostatic iron regulator)
- HROB (homologous recombination factor with OB-fold)
- IDH3G (isocitrate dehydrogenase (NAD(+)) 3 non-catalytic subunit gamma)
- IL1R1 (interleukin 1 receptor type 1)
- ITCH (itchy E3 ubiquitin protein ligase)
- JADE2 (jade family PHD finger 2)
- KNOP1 (lysine rich nucleolar protein 1)
- LHCGR (luteinizing hormone/choriogonadotropin receptor)
- LMX1B (LIM homeobox transcription factor 1 beta)
- LSR (lipolysis stimulated lipoprotein receptor)
- MAB21L1 (mab-21 like 1)
- NRP2 (neuropilin 2)
- OGDH (oxoglutarate dehydrogenase)
- OXCT1 (3-oxoacid CoA-transferase 1)
- PLXNA1 (plexin A1)
- PRUNE1 (prune exopolyphosphatase 1)
- PSME2 (proteasome activator subunit 2)
- RFX1 (regulatory factor X1)
- RMC1 (regulator of MON1-CCZ1)
- RPN1 (ribophorin I)
- RRN3 (RNA polymerase I transcription factor RRN3)
- RTN2 (reticulon 2)
- SKP1 (S-phase kinase associated protein 1)
- STAT5B (signal transducer and activator of transcription 5B)
- TCTN3 (tectonic family member 3)
- TLE6 (TLE family member 6, subcortical maternal complex member)
- TMEM132A (transmembrane protein 132A)
- TRIO (trio Rho guanine nucleotide exchange factor)
- ZSCAN16 (zinc finger and SCAN domain containing 16)

Gene list: CPC014 A375 6H-BRD-A06929388-10.0
